Gene set: CPC012 PC3 6H-BRD-K81795824-10.0
Species: Homo sapiens
Database: Enrichr library LINCS L1000 Chem Pert
Set type: genes differentially expressed after treatment with a drug or compound
Resource: https://clue.io/

Up-regulated or higher (52):
BTBD3, ZNHIT6, EXOG, C11orf71, DCAF11, PLS1, JPT2, ATP2B1, UBQLN2, AKT1, RFX5, ZNHIT2, UBE2C, ANO10, ZNF79, ERG, PRR16, ABCD3, CDKN1C, NOSIP, ADCY2, BIRC2, PRCP, TCP11L1, ADH5,
FAIM, CA14, SDHB, SMYD3, CCDC81, DDX28, TLCD3A, CD3E, KRT12, FOXC2, CDKN2D, FLJ42627, CALY, CTDSP1, PPP1CA, RHOV, ADAM18, TANK, PLCE1, IGFBP1, GRN, ZNF783, NKAPD1, PAX4, GTF2H3,
APOE, CCDC144A

Down-regulated or lower (37):
- ABCC6 (ATP binding cassette subfamily C member 6)
- ALPG (alkaline phosphatase, germ cell)
- AMDHD2 (amidohydrolase domain containing 2)
- ARHGAP25 (Rho GTPase activating protein 25)
- BABAM2 (BRISC and BRCA1 A complex member 2)
- BHLHE40 (basic helix-loop-helix family member e40)
- BTF3 (basic transcription factor 3)
- BUB1 (BUB1 mitotic checkpoint serine/threonine kinase)
- CAPNS1 (calpain small subunit 1)
- CAPRIN1 (cell cycle associated protein 1)
- CCDC25 (coiled-coil domain containing 25)
- CDC42 (cell division cycle 42)
- CHIC2 (cysteine rich hydrophobic domain 2)
- DAXX (death domain associated protein)
- DDX3X (DEAD-box helicase 3 X-linked)
- DTX3 (deltex E3 ubiquitin ligase 3)
- EGFR (epidermal growth factor receptor)
- EID1 (EP300 interacting inhibitor of differentiation 1)
- GAL (galanin and GMAP prepropeptide)
- GAP43 (growth associated protein 43)
- HOXA10 (homeobox A10)
- KLF3-AS1 (KLF3 antisense RNA 1)
- KNG1 (kininogen 1)
- KRT31 (keratin 31)
- LSR (lipolysis stimulated lipoprotein receptor)
- MAPKAPK2 (MAPK activated protein kinase 2)
- MELK (maternal embryonic leucine zipper kinase)
- NUS1P3 (NUS1 pseudogene 3)
- PGRMC1 (progesterone receptor membrane component 1)
- PRB1 (proline rich protein BstNI subfamily 1)
- QTGAL (queuosine-tRNA galactosyltransferase)
- RECK (reversion inducing cysteine rich protein with kazal motifs)
- SEC61A2 (SEC61 translocon subunit alpha 2)
- SLC4A5 (solute carrier family 4 member 5)
- SNTB2 (syntrophin beta 2)
- ZNF862 (zinc finger protein 862)
- ZNF91 (zinc finger protein 91)
